GSE233679 5 V 15 NICOTINAMIDE HUMAN
Homo sapiens, Enrichr library RummaGEO DrugPerturbations 2025

Study: GSE233679
Set type: genes differentially expressed after treatment with a drug or compound
Resource: https://rummageo.com/

Up-regulated or higher (957):
CREG1, ITGA9, PRKCD, GABBR2, ARHGEF35, BATF2, TTC19, GAB3, IGSF3, TRPM4, ZNF311, CD247, MOV10, SBDS, GATA6, SIRAL2, COLGALT1, PLK3, NGFR, SLC28A2, MT1M, EDN1, LMO3, NPTX2, MARCHF10,
GPR65, CA2, CCDC190, SUSD3, LRP10, MYH4, IRS2, LYPD6B, C3, ADIPOR1, WARS1, PARP10, IRF7, LFNG, TRPC4, ZNF274, TPBG, IFI16, VEPH1, OSGIN2, IFIT5, SCAND3, CLDN23, JPH3, PRR15,
NMI, KCNK6, KRT86, STK24, SLC2A14, USP18, PLAAT4, PPP1R14A, PTTG1IP, TFAP2A, SULT1E1, CCL20, HERC5, LUM, TOB1, MPZ, JAK3, MYH16, SIX2, TSKU, P4HA1, ARHGAP10, TRIM61, HIC1, ST3GAL5,
FUCA1, SEL1L3, PTGS1, CTPS1, COL22A1, RECK, CSRNP1, PLP1, MOCOS, MMP19, MORF4L2, PAPSS2, HIF3A, LRRC2, IFI27, TNNT1, PYGL, CCDC40, ARHGEF26, COPG2, FAM86B2, KRT7, TNFRSF11B, KCNH5, DTX3L,
DENND2D, BTN3A3, SLAMF7, PLPP4, DDX60, PPM1K, LDHA, SERPINE2, CAP1, RAB3IP, CLDN14, CXXC1, ALG2, HLA-DOB, NGF, GPRC5B, PCDHA4, ITM2B, SH3RF2, GDF6, LAMC2, SQOR, PARP9, AMIGO2, CCL27,
TBX18, SERPINE1, HOXC5, NFE2L2, PIWIL4, MYB, TSC22D3, TK2, SLC8A3, CD274, PCBD2, SOX17, CDH6, SEC22B, CRYZ, DLX1, CALCOCO2, RNF13, TM6SF1, TNFSF13, NGLY1, PLK2, GATA4, MESD, PPFIBP2,
BTN3A2, IKBKE, SGCD, TUFT1, DDX60L, PON2, SHOX2, USB1, ERLIN1, NAAA, DCN, CCNA1, SECTM1, PNPT1, NPTXR, GPC4, SEC11C, EPCAM, RARRES1, ATP2A3, MYH8, CNTN1, MAPRE3, HLA-F, CSF1,
PLEKHG3, PYROXD2, TMCO4, ITLN1, SERPINI1, IFI44, SCNN1A, ATG10, SMIM29, DPH6, CXCL6, PYROXD1, GLRB, TRIM38, NFIA, ARHGEF3, PRKCG, ZNF334, IGFBP3, RGS11, PAWR, JADE2, PTGES, FBLN2, STAT2,
DOK7, HERPUD1, TPK1, ECHDC2, IFIT2, DPPA4, LPXN, MOGS, DNER, ATP6V0A1, MAOA, TXNRD3, BST2, RFLNA, FRRS1, PLOD2, ST18, CPPED1, PTX3, DMAP1, PDE10A, PCDH10, IL1A, ADGRG4, FAM120AOS,
BAG3, ISCA1, LIN28A, CMPK2, PCED1B, C19orf38, FBLN5, OTOGL, SPATA9, MX1, NEK11, FSTL1, LGALS3BP, OTULINL, PCDH9, DUSP12, CMKLR2, SLC35G2, PKDCC, CYP2B6, IFIT3, LY6E, UNC93B1, FLVCR2, CHD6,
SNX6, PKDREJ, WNK4, GPR158, EEF1AKMT3, UBQLNL, FRMPD4, PLAT, GGT5, NDUFA2, C1S, NOTCH2NLB, SMAD7, IFIH1, CXCL8, TAGLN, RRAD, AFG1L, TFAP2C, TLR4, B4GALT1, YIPF5, SPIRE2, NFE2L3, EDIL3,
FMO4, SOX2, TMEM178B, NFIB, SSR3, LGMN, MGAM, PAPPA2, IRF9, CYP26B1, PLIN4, C8orf48, SLC20A2, ULK4, AP1G2, CCN2, EZR, ARHGEF5, GALNT9, TRIM6-TRIM34, ALCAM, CLIC3, BPNT1, PMP22, NEDD9,
LGALS9, PERP, FZD8, SEMA3D, CDC42EP2, PIGB, STBD1, ITGA4, GNB5, GOLM1, HOXD9, GFI1, DNAJC25, GPRC5A, MRTFA, TGFB2, RNF170, IL10RB, AMZ1, PTGIS, RAC2, ITIH3, SLC12A8, IL1B, PML,
PHF10, ASCC1, ERAP2, ZNG1A, CCDC152, CXCL1, USP43, INSIG2, CRYBG2, LRRC15, ADAM19, STAMBP, CAPN3, NEK6, RIGI, POLR3G, EMB, TMEM164, SACK1G, GLRX, SLC43A2, ALDH5A1, NT5C1B-RDH14, SGCE, CDH2,
CD200, SPOCK1, TXNIP, CXCL9, PIGS, PPP3CA, P4HA3, COL3A1, ST7L, BHLHA15, PRSS23, IFIT1, CFB, TTLL12, SLC15A3, GGACT, ARSG, TSPAN14, SAMHD1, GATA3, NSG1, MELTF, GSAP, KCNT2, BDNF,
PLA2G4A, C1R, LAMP3, SPANXN3, TMEM165, TMED4, PLA2G4B, TFPI2, ARF4, GSKIP, ENC1, PKP2, DCLK1, FAM185A, MPZL1, EHHADH, REM1, ATF7IP2, CYP4V2, MGARP, MAB21L1, NPY4R2, ARMC8, ANKRD1, CIMAP1B,
POMGNT2, ITGA11, PRNP, C5orf46, IFI44L, SERPINA1, HIGD1C, FBXL13, CDH10, LRRC38, ITGB2, ALDH1A2, DDX18, EXT2, TNFSF13B, P2RX1, ALOXE3, SALL3, GPR150, OMD, MFSD1, AK4, MMP14, SCGB1D1, BANK1,
ERP44, MYOZ1, C1QTNF1, DHRS3, SPECC1, MX2, MYADM, VANGL2, SHFL, FOXS1, RNASEL, TMEM59L, PCK2, MRS2, CFAP263, TRIM21, PSTPIP2, NEBL, MYO16, GBGT1, SEMA4F, UBXN2B, FAM149A, PI4K2A, SP140L,
VPREB3, POGLUT2, THEM4, ADPGK, WDR1, VSTM2L, TM6SF2, IL9R, FASN, BICC1, FFAR2, ANXA3, MAP1LC3B, PARP12, HSF2BP, DEGS1, PGRMC2, TNFAIP6, MTMR11, DNAJB9, MEST, PDHX, SEC23B, ALDH3A2, GALNT10,
PIWIL2, MEGF6, SLC22A15, BASP1, ATP13A2, DOK4, ADRA1B, ARHGDIB, EME2, PNMA2, SIRPA, DHX58, TRIM14, FAH, HHIPL1, SEZ6L2, SEC14L2, HOXD4, OAS1, PSMB8, IFI6, FUT8, LOXL3, TIPE3, TCTA,
CADM3, OR2W3, TSPAN8, KBTBD11, GRAMD2B, KRT81, LANCL2, UGT2A1, ABCB6, DIO2, FAM3C, PTPN20, TNIK, PLXNC1, M6PR, SLC19A2, CCDC80, MOK, CD58, PSD4, PPP1R3C, ABCB11, PER1, C5orf15, CCDC8,
XPNPEP2, AREG, DKK1, OSTM1, PLEK2, PPP1R13L, NKX3-1, KRT18, PVR, EPHB6, SULT1B1, TMEM171, PDLIM3, UAP1, MYO18B, XAF1, MST1R, MATN2, GKN1, HSPB8, IFITM3, RDH10, ZNF814, ST6GAL2, AOPEP,
CPVL, RTP4, TRIM58, PXYLP1, VDR, METAP1D, PROSER2, TMTC1, TMEM87A, ATP8B3, PIP4K2C, RWDD2A, PDPN, CXorf38, LHX9, MEDAG, STC2, CEACAM19, CDH8, RBM47, TBC1D3E, MFAP4, TRIM22, MPPE1, MFAP5,
RARA, FBXO32, ADORA2B, OAS2, F3, LYPD1, EFEMP1, SPATS2, DNAJA4, MARCHF5, PITX2, PTPRR, DESI2, CXCL11, TM7SF3, CABLES1, SPARC, ABCA8, HAS3, CXCL12, MARCHF4, LIPH, TRIP4, COL8A2, PTK2B,
F2RL1, CRLF1, GSTT2B, PDGFC, HLA-B, ADAMTS13, GRIK5, DSC3, PCBP3, KRT17, PDE8B, CSF3, SLC35F3, OR2A12, PLSCR1, ERCC6, LAP3, TIPARP, TRIM69, EPGN, CD55, PMEPA1, OTX1, EML2, PKP3,
CSMD2, UBE2L6, GSTM1, TIAM1, DHRS9, MYH13, KRT8, SFRP4, CFH, EXTL1, NEK7, NXF3, HCAR2, AP1M2, TLR3, RHBDF2, SLC16A6, DAAM1, LARGE1, SLC25A37, GLIPR2, NPIPB6, ITGB5, GLMN, NPRL2,
ACTA2, SEC14L3, CXCL10, GRIA3, MICB, PACS1, CD24, CFAP251, C19orf44, CLMN, ZFYVE28, ERLEC1, RGS2, HERC6, ADAMTS15, STAT1, PPHLN1, CALHM5, OGFRL1, ANXA8L1, CELSR1, HAPLN1, KCNS1, FITM1, KLF5,
IFNAR2, RNF151, SLC4A1AP, EPPK1, SCO2, ALOX5AP, ULBP2, OASL, COL16A1, TMEM87B, ACSL1, THNSL2, EBI3, CACNA1C, PDE6A, NKD1, TPM1, FGL2, SLC16A3, SCN3A, ZBTB47, NT5DC1, C5orf63, SH2D4A, EPDR1,
ARMC12, BTN2A1, ALDH1A3, YRDC, HHAT, GINM1, PADI2, FPR3, PLAAT3, MLLT11, HEPH, TSPAN13, ITM2A, ITGB6, TRPM3, IFI30, TTYH2, MCF2L2, LYRM9, ASS1, ISG15, SLC15A4, UBA7, SLIT3, ST6GALNAC1,
CPNE7, PEX2, DPP4, ARSK, COPS8, EGFLAM, ANXA4, SYTL3, PALLD, OXTR, MXD1, SRPX2, SPRY1, ERBB4, ABHD3, ZNF429, CLDN1, PRUNE2, ANXA10, RFTN1, BEX2, HLA-C, SLC26A2, CCDC68, SLC2A1,
PRR5L, HHIP, SLC22A3, APOBEC3G, ASPN, RSAD2, FOXC1, SGK1, NXNL2, ZNF121, SNX24, SERPING1, TMEM156, PLEKHA2, VIPR1, ABHD15, TMEM50A, LMCD1, PDCD1LG2, SLC22A4, MAP2K1, IFITM2, IL6, CCL5, TBX15,
MAP6, ZNF185, ZNF280A, HOXD3, CYP2S1, PTGFRN, STXBP6, KLHL26, GBP1, NPIPA8, PTGS2, MFSD2B, C3AR1, SLC39A11, SYNPO2, BCL2L13, CFAP57, TDRD7, STXBP2, LOC102724428, ADGRL4, PGAP1, RGN, APOBEC3A_B, ANGPTL1,
RAB9B, SNAI1, B3GNT2, NAP1L3, NLGN4X, MOB3B, SULF1, SELENOT, GPAT2, ADARB1, PTGR2, NF2, ACTBL2, RND3, GADD45B, GLIPR1, RAB27A, SRGN, CPA4, ADORA1, LACTB, INSL3, ARAP2, PFKP, SLC16A9,
DPYSL3, GRIN2D, CACNG6, FAM177A1, NKAIN2, CORO2A, B3GALT9, CARD11, NSUN6, FIBIN, GUCY1A2, RBM18, FOXG1, ABCG1, RIMS1, MARCKS, ERBB2, SUGCT, DNAH8, WT1, SLC22A5, CDH20, HELZ2, PHF11, MMP2,
ZC3H8, GPNMB, COL8A1, TUBAL3, EFNB1, SVEP1, ANPEP, XXYLT1, CCND3, COL1A2, ZNF641, ZNF79, ETS2, UGCG, DAW1, VSIR, PLCD4, PTPRU, C2CD2L, B2M, SCAMP5, NRCAM, STX11, DPP10, SLC38A3,
MYH1, NPIPB15, GPR4, EGF, C1orf198, ENOX1, ANGPTL4, ADAMTSL3, PADI1, NR2F1, SP100, FOS, C1GALT1C1, SSR1, IFI35, IKBIP, IGF2, SLC7A5, IGFBP7, PNPO, NUDT16, FMNL3, OXGR1, LIMA1, RBMS1,
IFITM1, STIMATE-MUSTN1, EPHA3, SLC22A23, EPSTI1, MLKL, CGREF1, TGFBI, CACNG8, OAS3, SPOCK2, FSTL3, SLC7A2, SCG2, SLC46A3, NANOS1, VSIG10L, DDIT4, ADAMTSL5, RPL9, KBTBD8, ADAMTS1, GCNT1, CYRIA, PSMB9,
NEMP2, LRP12, ADGRE5, TRIM62, P2RX5, LITAF, ICAM1, GPR87, PEX3, ELOVL2, POSTN, CYP7B1, BHLHE40, PLXDC2, SEPTIN6, TTC7A, MYRF, FPR1, NLRP2B, SLC24A3, RIPK4, ZNF302, TMEM178A, PNKD, APOL1,
HOXD8, MN1, HAND2, SLC67A2, EBF3, EFNA5, APOL2

Down-regulated or lower (1347):
LRFN5, RUNX3, NR1D2, DENND11, GTF2IRD1, OXCT2, OSBPL5, COL7A1, CYFIP2, GNG2, RASA4B, RAPGEF5, ARHGAP44, BCL11B, MCTP1, EXT1, INSYN2A, DOC2B, BTG1, LDB2, MXRA5, SNRK, PKIG, CBX1, C16orf96,
MGAT4A, PCDH12, MTURN, LMTK1, MLLT3, APOB, ANKRD13B, GDPD5, CORO2B, SRSF12, TAMALIN, AADAC, NSUN7, GDF5, PDZD4, NES, DIRAS3, KLHL14, FNDC11, FGF5, KIF17, P2RY1, OBSCN, ANO5, FABP3,
GIPC2, DTNA, NDRG4, CHST15, GMNN, PCDHB10, LTBP1, RBM24, GHRHR, PRDM1, PSG5, ASXL3, TRAF7, NR4A1, PCDHGB1, COL6A2, NALF1, UNK, WSCD1, PCDHGB6, ELFN1, ITGA6, TNFRSF6B, GPR85, TSPAN7,
CNKSR3, BLACAT1, ZSCAN2, SNCAIP, CARD8, CHD3, C11orf96, HEY2, CHODL, STARD8, SULT1C4, SLC9A5, SPATS1, FOXP2, UACA, INSIG1, CAMKK2, MAP3K5, WDR62, GPR176, DEPP1, IRF6, COL15A1, MMRN2, THRA,
GPIHBP1, CD4, SALL2, COL5A3, CD82, PTPRE, CMKLR1, SPINK2, EXOC3L2, ADAMTS2, CAVIN2, TMEM255B, PLCD3, SEMA6A, PCDHB6, KHK, AVPR2, PTCHD4, GIMAP7, SETBP1, DMPK, TM4SF18, PEG3, RUNDC3B, RASGRF2,
GIMAP1, PSG4, FRMD4B, NOSTRIN, PLEKHG4B, TDRD10, ENPP2, HOXB4, TMEM26, RALGDS, KCNK2, CCDC120, GPRASP2, DOK6, MALL, PSG7, CDC50B, ATP8A1, NISCH, AP1S2, PZP, NMT2, KRT3, LRRC37A3, CLEC19A,
ABCG2, SOX18, PKP1, GNA14, VWCE, KLHDC9, EPHB4, NCAM1, ELAPOR2, DMRTA1, STX1B, PECAM1, TRIOBP, RBP4, FHIP1B, NETO2, ZFP37, RASGRP3, INSC, ADCY4, PDPK1, KITLG, ICAM2, GHR, ULK1,
TMCC3, SEMA3B, LY6K, WFS1, ELMO1, TEKT1, RNF115, CFI, ABLIM3, TMEM235, SBNO2, DNM3, GPAT3, PAX9, VAT1L, ABI3, CLSTN3, PLPPR4, USP2, KAZN, HOXA3, SOCS2, UHRF1, AGPAT4, N4BP3,
C3orf70, TMEM158, TBX4, BLK, SATB1, ZKSCAN2, CCNJL, H6PD, CPNE5, LCP2, RNF144A, PRR16, RPH3AL, GIMAP1-GIMAP5, GABRB1, CA4, ARHGEF15, CHST2, ARHGAP33, SHE, MMRN1, BACH2, DLGAP4, GIPC3, PCDHAC2,
GPSM1, PKHD1L1, HMGCR, PLAU, TESC, DCLK2, SYT9, LRMDA, KRABD2, RGL4, ZBTB46, PDZD2, PKNOX1, SFRP1, PDE9A, SOX7, PDGFRB, GPR37, XKR5, DES, LDLRAD2, MTUS1, RASSF10, ZNF711, SEMA3G,
SAMD14, G0S2, CYB561, RAB15, TIMP3, ITPRIPL1, ANKRD18B, RALB, HDAC5, SCARA3, SEMA6D, APBA2, SIX1, NR1D1, PLEKHA6, ACKR3, CST1, PDE4B, SPARCL1, PLA2G3, SYTL2, EMILIN3, TIE1, MAMDC2, PLEKHG1,
PCDHB13, CRTAC1, KLHL24, PALD1, KLF11, STEAP2, RCAN3, ANKRD55, SLCO4A1, ADAM11, ZNF395, ACSS1, PRR29, PCDHGC3, SQLE, CERK, MRI1, MSMP, TBX3, PCDHA3, NPFFR2, PPM1F, PTCHD1, MXRA8, BTG2,
KCNF1, PPP1R16B, STX6, CEL, GJD3, FOXP1, MAF, TMEM35A, MEAK7, HOMER2, GIMAP5, PREX1, CDK11A, MSANTD3-TMEFF1, GPRASP1, GGTA1, ADAMTS9, FOXF2, WDR91, LRRC70, DUSP10, RFLNB, FAM167B, KALRN, C1QTNF6,
PSG3, ZNF436, NPY2R, ARFGEF3, CLEC10A, ENO2, HTR7, ZBED1, LIPG, ARHGEF6, EMP1, NKX6-1, VSTM4, CITED2, CRACD, NOTCH4, PDZRN3, RHPN1, FBXO17, TMEM88, TMEM47, HTRA1, GOLGA8T, ADPRHL1, CLSTN1,
NFYA, SOD3, THSD1, ALPL, CCDC74B, SNAI2, MID1IP1, CCDC178, MTG2, FGD5, CXCR4, TSPAN12, ULBP1, GPC2, IL7R, CLIP2, NTSR1, DSCAM, ZNF496, SHC2, KCNU1, HSPA12B, SH3BP2, HSPA12A, EFNA1,
CORIN, NBPF26, EMCN, PDK3, UGT1A7, KCNAB3, PCDHB8, LIAT1, REPIN1, VASH1, ZCCHC18, SNTB1, SLC16A14, MYLIP, ITGBL1, FIGNL2, RASSF2, RASL10B, PIM3, GALNT6, OSR1, DTX4, PRXL2B, RGS12, FRMD3,
MRAP2, ANKRD13A, FOSL1, AIF1L, APLNR, CSPG4, GJA4, PTGER2, CCL14, RGS3, SLAIN1, PRXL2A, NOTCH2NLR, FBP1, EFCC1, CYP27A1, COQ7, TAL1, GPRIN3, ADGRG1, ABCA3, PPP2R5A, PLEKHG4, GALNT18, PCDH18,
TEAD2, CNOT12, PDE1B, POU2F2, GPR161, PPFIA4, TRO, RTL5, SUCNR1, FAM180A, NACAD, TRPC3, CHRD, PLD2, SLC7A14, MYCN, MYO5C, SLCO2A1, CLDN4, SOX9, PLLP, GBP6, SYT7, STC1, SH3BGRL2,
PLCG2, TBKBP1, PNPLA6, SBSN, RUNX1T1, BAALC, DHH, HSD17B14, PDE2A, NTNG2, FAM89A, ADGRA3, OLFML2B, WBP4, CASP9, C1QTNF5, DACH2, MFNG, RFX8, EMP2, RASA4, HIP1, ARHGAP28, LRRC17, MMP1,
GASK1B, PREX2, CCM2L, CTTNBP2, PARD6G, JUN, CDK15, PRSS12, GET1-SH3BGR, SLC13A4, SLC39A4, TNNC1, C6orf141, CD40, ZNF251, LRRC20, MRC1, MCF2L, SPAAR, ITGA7, PCDHGC5, LSAMP, BCAT1, FABP4, CACNA2D4,
TBC1D30, CACHD1, COLEC12, PCDH15, CASP10, NPRL3, PCSK9, PRRX2, TMEM119, LYVE1, ZNF385D, SOBP, TRHDE, SIX4, CA8, ANGPT2, FLT4, KCNMA1, LMO4, TCF7, NLGN1, SYNPO2L, SAMD12, EPB41L4B, AJAP1,
FZD1, KCNG1, NEURL1B, DGLUCY, DHCR24, COL6A1, ANO1, SEPTIN5, FLG, CIDEA, LRFN1, MEIS1, SAV1, CPE, SHANK1, COL18A1, SH2D5, AHRR, PCDHGA5, LIN28B, PACSIN1, RASIP1, RAPGEF3, EFS, FAM131B,
XDH, ANO2, ERG, DYNLT5, RNASE10, METTL27, PROB1, GDF11, CLEC1A, WNT9A, ADAM23, LAYN, PRKAA2, LPAR1, EXOC3L1, ATAT1, FGFR1, CCDC102B, THRB, GABRQ, SELENOP, FRMD8, SH3BP5, PTGER3, P2RY2,
TMEFF2, EREG, LMBR1, APCDD1, ZNF366, RORA, MEX3D, ADGRF5, S1PR4, KSR2, RNF144B, GIMAP8, TBCD, RNF212B, RHOBTB1, HMGA1, ST8SIA4, PEX5, LSP1, CHST1, NFIL3, MAPK8IP1, AGPAT5, TMEM185B, FAM171A1,
MB21D2, ZFP36L2, SPIN2A, HECW2, CLDN7, ENTPD1, EXOC6, RSPH10B2, CAND2, INA, TMC6, TACC2, EPHA4, ESM1, CAMK1G, RAVER2, FGF16, SEMA6B, GRIA1, FAM124A, GRAMD1C, IRAG1, CASKIN2, FGF1, SHANK2,
LONP1, DCC, TBX1, KLRG1, PGF, PCDHGB3, SULF2, CCND2, FAM219A, PRKG1, HOXA10, ITPKB, TMC8, NHSL2, ADRA1D, FOXD1, SHISA3, PRKAR2B, DDR2, ZNF853, RFTN2, SSBP2, LAPTM5, EPHX4, MRGPRF,
ACVRL1, LRRC32, CTSB, SLC1A4, LRRC1, CHN1, ETV1, VSIG10, PLCB4, MFGE8, GIMAP4, PRKCH, TRIB1, TTC29, KIF26A, MARCKSL1, COL24A1, FOLH1, C12orf75, FZD9, UAP1L1, RELN, GOLGA6L9, HOXA5, PCDH17,
NNAT, DKK3, STX3, TCF7L1, HOXA2, HSPB6, FRY, ADAMTS4, CAVIN4, VASH2, AFF3, ABLIM1, HOXA11, DOT1L, GAA, SORD, CCDC3, GMFG, TULP3, RGMB, RCAN1, RGS7BP, FAM162B, FCRLB, IMPG1,
HECW1, RGS5, MMP10, ARRB1, ANKRD33, SERPINB7, STMN3, NXN, ESAM, MAP4K2, HOXB7, LMNB1, ABCA4, PRR19, HS1BP3, SELE, ARL4C, TTC32, DRD1, TLE2, HAS2, PLPPR5, OLFML3, TMEM176A, FAM110D,
INHBB, PLCB1, IQSEC3, UCP2, SFMBT2, FADS2, ZCCHC24, TAF1L, DBNDD2, TMSB15B, SEMA3A, ENPP1, GRPR, KRT80, JCAD, DLL1, DENND2B, ZNF660, TSSK2, TBX5, NFILZ, CNN3, AFAP1L2, CDIN1, SAMD5,
SLITRK5, ADHFE1, SH2D3C, CLEC1B, TTLL11, TSPAN15, FGFRL1, CPA4, C17orf100, AP3M2, DYSF, PKN1, CLIP3, MEX3A, THSD7A, KDM2B, ADAM33, C20orf204, HID1, RASA3, SYPL2, NR3C2, SSBP3, TMEM108, APH1B,
GLIS1, CAV1, HOXA9, PIK3CG, GIMAP2, PLPP3, ANGPTL2, SLC25A21, NUAK2, TPBGL, MUSK, CCZ1B, EEPD1, TACSTD2, MERTK, NEO1, HOXB8, EDNRA, ADAMTSL1, EML1, SLC1A1, TMEM200C, CTAGE8, HTRA3, ICA1,
CYFIP1, VWF, GPC1, POU3F3, ANK1, LRRN1, PCDH1, FN3K, COL17A1, CCDC188, SOCS3, PDE7B, FLT1, KIF3C, BEX5, TMEM150C, ATP2B4, CYP26A1, HPGD, PKD1L1, KLHL3, PROX1, TNNT2, PRPH2, ZNF492,
SNN, MEIS2, CRACDL, PCDHB14, LRATD1, PITPNC1, KLHL6, DIAPH2, FAM171A2, FOXM1, CCDC92, CFAP161, JAKMIP2, PHEX, GTF2H2, SHROOM4, AUTS2, HLX, ROBO4, GPR146, ARHGAP4, GFOD2, S100A3, SLC40A1, MCAM,
GBX2, SYT16, STYK1, CLEC14A, CXXC5, TNFSF10, WLS, CDHR1, RPS6KA6, NUDT10, ALDH1A1, HLA-DRB1, RHBDL3, ZMYND10, FAM124B, DNALI1, BMERB1, CLDN5, TNFRSF10D, CD34, TUNAR, SPATC1L, NFATC2, KCTD15, SYT2,
PCSK1, TRNP1, INHBA, PDE3B, ARHGAP17, GDF3, KCNA6, GPM6B, ARGLU1, IL6R, DSC3, CKB, INPP5D, HOXB6, FMN2, SCN8A, FZD7, LRRTM2, NRK, KCNN3, DACH1, EPHB1, ACSM3, EML5, DIPK2B,
PHLDA1, AFAP1L1, PLCB2, CGNL1, FNDC1, ADRB2, PPARG, C14orf132, RNF182, SPRY2, GFPT2, NDP, PLA2G4C, PTPRN2, PAG1, NANOS3, RASSF9, OSBPL1A, CAB39L, ERFE, TMEM163, PCDHB2, DDIT4L, TOX2, MGP,
SNX33, OMP, ETF1, GATA2, SORCS2, TIPE1, PROM1, RXFP3, NRG1, SGIP1, NATD1, ST6GAL1, KCNE4, EBF4, ARMH4, ABCC9, KCNH8, SPTA1, STRBP, SBK1, SCHIP1, GPC6, ACR, UNC5D, FDFT1,
MYZAP, DPF3, RHOU, HOXB9, CREG2, CCRL2, NHSL3, NELL2, VSIG2, TNIP3, FLRT3, BCAM, TPGS1, TENT5C, ETFBKMT, MROH1, MEOX2, BEX2, LLGL1, ARHGAP27, VSNL1, MTSS1, SEMA3F, KLHDC8B, CPXM1,
SLC8A1, LPAR3, C14orf39, PRRT2, ITGA8, FITM2, BRD8, ARHGEF40, TLL1, NRN1, IL1RAPL1, STEAP1B, CAPN11, MPP3, NINJ2, VHL, CYTL1, OLFM2, TOX, ANKH, TSC22D1, NCK2, CYP1A1, GPR160, SEMA6C,
SPRN, STAB1, IGFBP2, POU4F1, OSBP2, GNGT2, FAM3D, ARB2A, LMO2, IFT122, TAGLN3, PGAP4, SLCO1C1, NPBWR1, WWC1, SLC45A4, PNMA6A, TRIM3, GALNT8, SDC2, LHX6, SLC5A4, GPRIN1, HMGCS1, SHANK3,
NDRG1, DBNDD1, KANK3, SKAP2, GJA5, MAP3K12, CBX2, PKN3, CADM4, PCDHGB7, CSGALNACT1, GLUL, SYT12, GIMAP6, TRPV4, CETP, GBP2, BEX4, RHOJ, HS3ST3A1, SDC1, ID2, RNF128, AK5, MISP,
A2M, DAB2IP, ECM1, EHD2, USHBP1, RNF157, ZNF750, TRIML2, WDR45B, CHRM2, ZMAT1, RIN2, SMPDL3A, COL12A1, ZNF438, NMNAT2, RAP1GAP2, PITPNM3, SLITRK4, ANKRD6, BCL2L11, SLC9A9, CCDC69, BCL6B, ANO3,
FLCN, CSF2RB, SPAG5, ADORA2A, EHD3, MEF2C, ANKRD18A, ASB9, SYT17, NRROS, DENND3, PRDM16, ACE, DUSP4, RAB38, FOXL1, KCNE3, GCNT2, GLT8D2, HES2, CD93, EFNB3, BMF, DYRK3, RNASE1,
CALCRL, ZNF704, NOTCH3, NUP210, ELFN2, TJP2, PPP1R9A, PFKFB4, SPINK5, HEYL, KLHL33, TP53INP2, KCNS3, RASAL3, GNE, RAPGEF4, SLC14A1, CHST6, MYRIP, ARMCX2, C1orf115, ANKLE1, GLCCI1, CRACR2B, RIN3,
FRZB, LAMB3, MYLK, SOX11, MYO1D, TUB, CIART, MYCL, ORAI2, BMX, TEF, MAP2K6, SIGLEC15, KCNN2, WDFY4, TRAF1, PCDH7, FMOD, PRND, PRRX1, SYNE3, FAXDC2, TRIM55, PRDM8, NOD1,
ELMOD1, TBC1D1, ACSL5, LAMA4, BEND4, ADAMTS18, SLC22A17, PLCH2, SYBU, CCDC149, FMN1, PTGFR, PCDHGA6, CPNE2, INKA2, SYDE1, ARSI, F11R, CDH5, RNF152, YPEL2, MPZL2, FAM78A, DIRAS1, APLN,
SLC4A8, SPTBN2, B3GALT1, COLEC11, PBX2, GAP43, FGF20, ARVCF, SLC29A4, CYYR1, DCSTAMP, PCDHGA3, MREG, IL33R, COL27A1, DGKD, LIMCH1, PTPRD, HEY1, NPR1, BATF3, NLGN2, LYPD6, TGFB3, SPINK9,
TNFRSF1B, ST6GALNAC3, TRPC6, C12orf56, HOXB5, TMEM132B, DNM1, JUP, SIPA1L2, RTN4RL2, SLITRK2, PCDHGA9, CDK19, SMOC1, KIAA0040, SCARF1, KIF21B, MINDY4, CASZ1, CPT1C, SPNS2, PIANP, LRRC4, TCF21, TFEC,
SMOX, LONRF3, CLU, ADAP2, TTC39A, PDE5A, C17orf78, EBF1, ZNF740, RALGAPA2, CD163L1, IRX2, RAB3B, PLVAP, DCHS1, FOXF1, APBA1, TBX2, FAM107B, NRARP, OPRL1, MOXD1, TNFRSF19, DCAF5, GSTT2,
NDN, SHROOM3, NOVA2, SH3TC2, SH2B2, NDNF, EYA4, SCNN1B, SNX10, CAMK2D, SH2B3, COLGALT2, AGAP9, BRSK1, SLC26A9, MAN1A1, LOXL2, GPR162, NUDT4, TRPA1, S1PR1, LIN7A, ZFTA, GDF10, NDST3,
TSPAN11, PYGB, MMD, HS3ST3B1, TNFRSF11A, HOXA6, DLL4, PTP4A3, PCDHB11, GRB10, RAI2, ARHGEF10L, FAM107A, SCUBE3, TSPAN18, ZNF521, ROBO2, RXRA, ZBTB12, LRCH2, STK32B, PLXNA4, HOXA7, LTBP4, HOXA4,
IL3RA, HOXB3, JAM2, FBXL7, TNFRSF10C, CEACAM21, FYN, ARHGEF2, POPDC3, WNT16, SMIM10L2B, SYNJ2, ITGA10, PAMR1, INSR, KIF19, KIF7, TMEM273, ALPK3, NLRC3, FILIP1, SV2A, PIK3C2B, NEIL1, JAG2,
TMC7, SEMA7A, LZTS1, RNF146, BTBD16, KCNH7, APPL2, MTSS2, KCNJ8, SLC43A3, DUSP6, SCN5A, KCNJ2, TP53I11, NLRP1, BACE2, CACNB3, SNAP25, PTPRQ, FBXO27, ALDH2, ASRGL1
